Set: ASSINEX-D328
Species: Homo sapiens
Database: Harmonizome dataset LINCS L1000 CMAP Chemical Perturbation Consensus Signatures
Set type: small molecule perturbation
Association: gene-small molecule associations by differential expression of gene following small molecule perturbation
Measurement: gene expression by L1000 assay

Increased expression (6):
- SLC36A1 (solute carrier family 36 member 1)
- MCM10 (minichromosome maintenance 10 replication initiation factor)
- SNX11 (sorting nexin 11)
- BDH1 (3-hydroxybutyrate dehydrogenase 1)
- RGSL1 (regulator of G protein signaling like 1)
- TAC3 (tachykinin precursor 3)

Decreased expression (5):
- FAM162A (family with sequence similarity 162 member A)
- VAMP7 (vesicle associated membrane protein 7)
- OLIG2 (oligodendrocyte transcription factor 2)
- TRAK2 (trafficking kinesin protein 2)
- PCK2 (phosphoenolpyruvate carboxykinase 2, mitochondrial)
